# 1-Naphthyl Isothiocyanate-30 mg/kg in Corn Oil-Rat-Liver-0.25d

Organism: Rattus norvegicus
Source: Enrichr library DrugMatrix
Set type: genes differentially expressed in rat or human cells and tissues after a compound
Resource: https://ntp.niehs.nih.gov/drugmatrix/

Up-regulated or higher (289):
Asic3, Cox7b, Slc28a1, C17h6orf62-ps1, Cops4, Psme4, Eef1b2, Pdia5, Dusp2, Gpbp1, Polg2, Rraga, Nptxr, Echs1, Akr1c14, Gzma, Rrp7a, Adora3, Lage3, Cops2, Sds, Shmt2, Enpp2, Adamts1, Faap24,
Pdk4, Gatad2b, Atf3, Emc3, Hmga2, G6pc1, Prodh2, Inpp5b, Serpini2, Sod1, Sult2a1, Gnpnat1, Chac1, Anapc2, Zfp354a, Foxa3, Popdc2, Tnf, Ugt2b15, Ppm1f, Sstr2, Slc38a2, Rbbp7, Capn15, Papss2,
Abtb2, Trnt1, Pon1, Setd1a, Snrnp25, Mbd3, Papss1, Atp1b1, Cd14, Tfrc, Fos, Btg2, Lmbrd1, Tgoln2, Ahcy, C9h2orf69, Vmp1, Cul3, Itih3, Tnfrsf11b, Zranb3, Klf6, H1f0, Med1, Abi1,
Cyp1a1, Nit2, Dram2, Cisd1, Cept1, Pola2, Usp2, Mobp, Pfdn5, Mgat3, Rbis, Sars1, Dstn, Rpl39, Baat, Mapk14, Ceacam9, Eif2s2, Pnrc1, Rbm39, Mat1a, Acsl4, Sar1b, Rbm8a, Srd5a1,
Ccng1, Cdc50a, Banf1, Inhbe, Pon2, Srsf5, Ebf1, Kynu, Smad5, Prap1, Hrk, Nrep, Swi5, Lsm5, Insig2, Myo9a, Pkn3, Ctsl, Sult1e1, Septin5, Tmem256, Sephs2, Spon2, Zfp36, Mrpl17,
Mag, Hspe1, Acta2, Hspb3, Adam10, Pttg1ip, Mpc1, Lypla2, Cxcl11, Glod5, Rpl6, Cxcl16, Rgs2, RGD1564906, Emc10, Cdo1, Slk, Map2k5, Kctd6, Pcsk7, Hspb8, Capn9, Crot, Pgap6, Ibsp,
Vps51, Adtrp, SULT1C1, Glul, Cdh1, Mtus1, Fth1, Vdr, Selenop, Rpl10a, Clk4, Slc7a12, Spp2, Gsta3, Rbm25l1, Gsta2, Cyp1a2, Mmp2, Cyp2c6, Rai14, Babam2, Mrps5, Ephx2, Scn4a, Leng9,
Sub1, Pck1, Rps15, Ppp1r3c, Rps17, Pip5k1c, Uqcrh, Avpr1a, Psma6, Tsc22d3, Atp6ap2, Itpa, Vamp4, Depp1, Chst10, Pld2, Bag3, C18h18orf32, Slc10a1, Tmem135, Ehhadh, Apoa5, Perp, Slc25a25, Cdkn1a,
Adh1c, Tacr1, Rps6, Kat2b, Tbce, Scarb1, Minpp1, Slurp1, Prpsap2, Rps8, Dapk1, Mfsd2a, S100b, Gorasp1, Fabp7, Kcna2, Hao2, Xdh, Enc1, Acox2, Fetub, Zfand6, Zfp36l1, Mtarc2, Mgst1,
Npm1, Tat, Ppp4r3a, Creb1, Peli1, Adra1b, Pkd2, Upb1, Bet1, Adam15, Asxl1, Clpx, Psmc1, Rps19, Pgrmc2, Hspa8, Nqo1, Ammecr1l, Scp2, Gpha2, Nlgn2, Pkdcc, Tln2, Maob, Use1,
Chrna1, Sik1, Ntaq1, Emc6, Slc4a1, Nfe2l2, Ppcs, Atp1a3, Emc2, Rhoc, Ddx24, Cyb5a, Pacc1, Sh2b1, Ndfip1, Tsku, Ephx1, Pbld1, Pcna, B3gnt7, Havcr1, Rps3a, Cnppd1, Ptpn7, Muc17,
Acadm, Gckr, Alpk3, Dpyd, Marchf9, Myd88, Gadd45a, Ghdc, Serpina3c, Pigr, Katnbl1, Ubald1, Psma5, Tm9sf2

Down-regulated or lower (311):
RGD1565157, Plbd2, Shfl, Cib1, Sdf4, LOC120101643, Nedd8, Fgb, Aldh3a2, Vps25, Vegfa, Proc, Rarres2, Cela1, Ugdh, Mpnd, Ndufb10, Gnb1, Sec11a, Pgk1, Ndufa5, Fmo1, Slc38a3, Wbp2, Rps10,
Micos10, Nme3, Gc, Col18a1, Hsd17b2, Nudt7, Rab17, Vtn, Aox1, Fkbp11, Gabarap, Apoa2, Apoa1, Cpb2, Mrps12, P4hb, Hhex, Rnf10, Lamtor2, Fads1, Rad23b, Mxd4, Cyp4f6, Tars1, Plg,
Wfdc2, Hrg, Msmo1, Etfb, Iah1, Tmem205, Bri3, Cd74, Fabp1, Gbe1, Gclm, Smim14, Ndufb7, Nme2, Cstb, Atp5mc3, Atp5mc1, Serpina3n, Wbp1l, Slc22a1, Ybx1, Arhgef19, Cyp2c22, Gda, Acaa2,
Slc40a1, Slc38a4, Urah, Stap2, Gstm1, Eef2, Snw1, Hspa5, Cyp2e1, Orm1, Grpel1, Ddx6, Bkgd, Dcxr, Haao, Ang, Acly, Lhpp, Reep6, Psma4, Acss2, Cyp2c11, Dus1l, Aadat, Amfr,
Fbp1, C13h1orf115, Mrps35, Ctdsp1, Ndufb11, Dhrs3, Retsat, Lamp2, Prelid1, Mtarc1, Prph, Manf, Dgat2, Crym, Rnase4, Slc6a13, Bckdhb, Lcat, C5l1, Gnmt, Calm3, Slc25a30, Ebpl, Xylb, Esd,
Ppa1, Taldo1, Arf4, Gamt, Gars1, Hadhb, Tprg1l, Tst, Rnls, Nfib, Pts, Slc2a5, C9, Nr1h3, Erp29, Bsg, Cpt1a, Ddc, Smpd1, Prkd3, Ccl6, Creg1, Atp5f1d, Mrfap1, Tmed7,
Asgr2, Hand1, Acaa1b, Apoc1, Anp32a, Abcb11, Decr1, Rpl18, Napa, Cxcl12, Ndufs7, Slc25a3, Idi1, Agt, Mpst, Tram1, Khk, Eci3, Cyp3a18, Hnrnpk, Rnasek, Mrps24, Rpl12, Lrpap1, Nnt,
C4bpa, C3, Nipsnap3a, Ugp2, Adi1, Acat1, Sparc, Atp5f1a, Pxmp2, Tmem150a, Amacr, Cideb, Fbxo9, Tpt1, Acadvl, Id3, Ak3, Cxxc5, Serpind1, Gmppa, Apoo, Abhd14b, Akr1d1, Rps20, Hprt1,
Furin, Akr1a1, Gcgr, Rpsa, Ethe1, Psma1, Slc22a18, Abcc6, Alb, Ca3, Macrod1, F10, Cdv3l1, Hspg2, C2, Hsd17b6, Cebpa, Yrdc, Cyp2a2, Pemt, Puf60, Mgmt, Fmo5, Csad, Dhrs1,
Ssr2, Serpina3m, Adh4, Dmgdh, Tgm2, Tmem176a, Vdac3, Ndufv2, Slc25a10, Csrp1, Cnn3, Lrp1, Copb2, Mif, Nsdhl, Gys2, Serp1, Cope, Ncln, Sc5d, Ntmt1, Tubb4b, Tmbim6, Pah, Copz1,
Sdhb, Pabir1, Vkorc1, Txn1, Myadm, Masp2, Lamtor4, Bmp1, Dnpep, Plau, Mvk, Ccs, Azgp1, Ldhal1, Alad, Acsl1, Mgat4b, Ndufa3, Stard10, G0s2, Nupr1, Trappc1, Rps11, Fasn, Atp5f1c,
Gne, Clu, Hmgn1, Tsc22d1, Cops9, Comt, Churc1, Tbca, Mdh2, Jade1, Slc27a2, Arf5, Guk1, Ndufs2, Ankrd46, Pdk1, Gfm1, Mfn2, Ces1e, Cyp3a23-3a1, Lman1, Cyp7a1, Hp, Cfi, Nr1h4,
Hadh, Txnip, Cp, Gstt3, Herpud1, Grhpr, Aadac, Sert1, Cd302, Mst1, Sigmar1
